Fumaric acid_LOX-IMVI
Homo sapiens, Harmonizome dataset Tahoe Therapeutics Tahoe 100M Perturbation Atlas

Fumaric acid perturbation in LOX-IMVI cell line (Tahoe Therapeutics)

Set type: drug perturbation
Association: gene-drug perturbation associations by differential expression of gene following drug perturbation
Measurement: gene expression by RNA-seq

Increased expression (100):
VIM EEF2 LOC112694756 EPB41L2 PGK1 MYH9 KDM3A TMSB10 HNRNPA1 TRIO AKAP12 PLEC YBX3 ANXA2 ELL2 SRRM2 FLNA RPL3 UBR5 EEF1A1 WDR45B HSPA8 APP HOOK2 RAD21
ERRFI1 NONO DTNA RPL23 EEF1G RPL4 CXCL8 DYNC1H1 RUNX1 SLC2A1 CORO1C PRRC2A EIF3E PPP1R15A PTTG1IP NUP58 TEAD1 HNRNPU ARGLU1 GNPDA1 JUN ADAM9 EIF4B YBX1 USP3
PPP3CA PDPK1 LDHA CD109 MARCHF6 TNIP1 OGT PSMD14 RPL11 BNIP3 IGF2BP2 MACF1 SERPINE1 MIDEAS DDIT4 EIF1 ERO1A FGFR1 ATP13A3 WDR43 CRIM1 NACA UAP1 FLNC ARID1A
MMP12 ANKRD11 PRRC2B RPS4X RNF145 MAP2K1 RTTN TSC22D2 YWHAE DST HNRNPH1 ACTN1 RPL37 ATF3 RLF PUM1 RAB8B FRMD6 RERE RPL41 BTAF1 PPP2R2A BHLHE40 VGF NDRG1

Decreased expression (100):
GAPDH, PRKG1, FTL, GPC6, EFNA5, NALF1, SLC8A1, HSP90AA1, ALCAM, PLEKHA5, SDCCAG8, RIGI, IMMP2L, ASPH, RPS2, ZSWIM6, TMPRSS15, PDE4D, MBD5, USP34, INTS6, SAMD3, NABP1, SMURF2, HMGA1,
ZNF804A, MBNL1, VPS13B, SIPA1L1, DPYD, MSR1, NAV1, ADAMTS6, MT2A, ZBTB20, NUCKS1, VCL, POTEF, GPHN, NF1, MAP4, KIAA1549L, PTPRD, JMJD1C, EIF4G3, KCNMA1, RIMS2, TXNIP, ASCC3, KCNQ5,
MYCBP2, CDH13, HSP90B1, PTCHD4, NTM, BRIP1, NLGN1, TAS2R14, EXOC4, SP100, PHF14, FOXP1, DDAH1, ATM, CDC42BPA, TANC2, ACTR2, LPP, HMGA2, ANKRD12, PHACTR1, SUPT3H, ANTXR2, OSBPL8, RFX3,
RAD51B, SLC38A2, ANKHD1, AP3B1, CDK6, RPS6, ERBIN, MAML2, TFPI, NETO1, ZNF638, LIMS1, TRPS1, WASF2, ZCCHC7, ADGRB3, MAP1B, STAU2, KIAA1217, ITPR2, LRCH3, ADAM32, NBEA, MMP16, EXOC6B
